Gene list: BRD-K26831771_-666_A375_6.0_h_10.0_um
Species: Homo sapiens
Database: Harmonizome dataset LINCS L1000 CMAP Signatures of Differentially Expressed Genes for Small Molecules
Set type: small molecule perturbation
Association: gene-small molecule associations by differential expression of gene following small molecule perturbation
Measurement: gene expression by L1000 assay

Increased expression (21):
1060P11.3, ALOX5AP, AZGP1, CHI3L1, COL1A1, COL4A5, CPE, CTSZ, EGFL6, FOLR1, GATA6, H2BC8, HNMT, IGKV4-1, KRT19, NTRK2, PPFIA1, RGCC, RHOBTB3, SCGB1D2, SPINK1

Decreased expression (38):
- PKM (pyruvate kinase M1/2)
- TGFA (transforming growth factor alpha)
- RHOB (ras homolog family member B)
- UGCG (UDP-glucose ceramide glucosyltransferase)
- REEP1 (receptor accessory protein 1)
- PEG10 (paternally expressed 10)
- LAPTM4B (lysosomal protein transmembrane 4 beta)
- PNMA2 (PNMA family member 2)
- RAD23B (RAD23 nucleotide excision repair protein B)
- IGFBP7 (insulin like growth factor binding protein 7)
- FADS2 (fatty acid desaturase 2)
- STOM (stomatin)
- NFIB (nuclear factor I B)
- MAP1B (microtubule associated protein 1B)
- PPBP (pro-platelet basic protein)
- STK39 (serine/threonine kinase 39)
- SPARC (secreted protein acidic and cysteine rich)
- TGFBR2 (transforming growth factor beta receptor 2)
- PACSIN2 (protein kinase C and casein kinase substrate in neurons 2)
- HMGCS1 (3-hydroxy-3-methylglutaryl-CoA synthase 1)
- FGF13 (fibroblast growth factor 13)
- MBOAT7 (membrane bound acylglycerophosphatidylinositol O-acyltransferase MBOAT7)
- G6PD (glucose-6-phosphate dehydrogenase)
- PRKAR2B (protein kinase cAMP-dependent type II regulatory subunit beta)
- CALML5 (calmodulin like 5)
- KCNS3 (potassium voltage-gated channel modifier subfamily S member 3)
- NRN1 (neuritin 1)
- DEGS1 (delta 4-desaturase, sphingolipid 1)
- ELK3 (ETS transcription factor ELK3)
- HLA-DQA1 (major histocompatibility complex, class II, DQ alpha 1)
- NNMT (nicotinamide N-methyltransferase)
- TFPI (tissue factor pathway inhibitor)
- HDAC9 (histone deacetylase 9)
- RETREG1 (reticulophagy regulator 1)
- NEFL (neurofilament light chain)
- HOXC10 (homeobox C10)
- LMO2 (LIM domain only 2)
- SLC3A1 (solute carrier family 3 member 1)
